Organism: Mus musculus
Source: Enrichr library HDSigDB Mouse 2021
Set type: gene signatures collected for Huntington's disease research
Resource: https://www.hdinhd.org/

Genes (1215):
Aasdhppt, Abat, Abcb4, Abcc4, Abce1, Abhd14a, Abhd6, Acad8, Acat1, Ache, Aco2, Acot1, Acot13, Acot7, Acp1, Acsl3, Actl6b, Actn1, Actr10, Actr1a, Actr1b, Actr2, Actr3, Actr3b, Acy1,
Acyp2, Adam17, Adam23, Adcy2, Adcy9, Adgrb2, Adgrb3, Adgrl2, Adgrl3, Adh5, Adi1, Adipor1, Adk, Adora2b, Agap2, Ahsa1, Ak5, Ak6, Akap11, Akap12, Aktip, Aldh2, Aldh5a1, Aldoc, Alg8,
Alox5ap, Amfr, Anapc13, Ank3, Ano3, Anxa2, Anxa7, Ap2b1, Ap2m1, Ap2s1, Ap3b2, Ap3s1, Ap4s1, Apba2, Apc, Apex1, Aplp2, Apold1, App, Arcn1, Arf1, Arf3, Arf4, Arf5, Arfgef2,
Arhgef3, Arhgef4, Arhgef9, Arih2, Arl1, Arl4c, Armcx1, Arnt2, Arpc1a, Arpc2, Arpc3, Arpc5, Arpc5l, Arpp19, Asah1, Asf1a, Ash2l, Asic2, Asph, Astn1, Atic, Atp13a2, Atp1a2, Atp1b1, Atp2a2,
Atp2b1, Atp2b2, Atp2c1, Atp5pb, Atp6ap1, Atp6ap2, Atp6v0c, Atp6v1a, Atp6v1c1, Atp6v1d, Atp6v1e1, Atp6v1f, Atp6v1g2, Atp6v1h, Atp8a2, Atr, Atrn, Atrx, Atxn1, Atxn10, Auh, Axl, Azin1, B2m, B3galt2,
B4galnt1, B4galt6, Babam2, Bag5, Bag6, Bcan, Bcap29, Bcas2, Bcl11a, Bcl11b, Bcl7b, Becn1, Bet1, Bex1, Bex3, Bhlhe40, Blzf1, Bnip3, Bnip3l, Brinp1, Bscl2, Bsg, Bsn, Btn2a2, Cab39,
Cabp1, Cacnb2, Cacng3, Cacybp, Cadps, Calm1, Calm2, Calm3, Camk1g, Camk2a, Camkk2, Cand1, Cap1, Cap2, Capns1, Casd1, Casp8ap2, Ccdc6, Ccdc92, Cck, Ccn3, Ccna1, Ccnd2, Ccng2, Ccnh,
Ccnl1, Ccpg1, Cct2, Cct3, Cct4, Cct5, Ccz1, Cd200, Cdc27, Cdc40, Cdc42, Cdc5lrt1, Cdh10, Cdh11, Cdh13, Cdh18, Cdh8, Cdk14, Cdk16, Cdk17, Cdk5, Cdk5r1, Cdk7, Cdkn2d, Cdo1,
Cds2, Cept1, Chchd2, Chga, Chl1, Chmp2a, Chn1, Chp1, Chrdl1, Cisd1, Ckb, Cks2, Clasp2, Cldn10, Clip1, Clip3, Cltc, Cnksr2, Cnnm1, Cnot7, Cnpy2, Cnr1, Cntnap2, Coa3, Col4a1,
Col5a2, Commd3, Copa, Cops4, Cops5, Cops7a, Cops8, Cox11, Cox4i1, Cox5a, Cox5b, Cox6a1, Cox6b1, Cox6c, Cox7a2, Cox7a2l, Cox7b, Cox7c, Cox8a, Coxfa4, Cpne6, Cpsf6, Crh, Crim1, Crmp1,
Crnkl1, Crym, Cryz, Cse1l, Csl, Csnk1g3, Csnk2a1, Cspg5, Ctnna2, Cul1, Cul2, Cuta, Cxcl14, Cyc1, Cycs, Cyp26b1, Dcaf6, Dctn2, Dctn6, Ddn, Ddost, Ddt, Ddx1, Ddx47, Ddx5,
Deaf1, Degs1l, Dennd4a, Dgkb, Dguok, Dhcr7, Dimt1, Dio2, Dipk1a, Diras2, Dlat, Dld, Dlg2, Dlgap1, Dlgap2, Dmd, Dmtn, Dmxl2, Dnaja1, Dnajb9, Dnajc12, Dnajc6, Dnajc8, Dnm1l, Dock3,
Dpy30, Drap1, Dsc2, Dusp5, Dusp6, Dync1h1, Dync1i1, Dync1i2, Dync1li1, Dync2li1, Dynll1, Dynlrb1, Dynlt3, Dzip1, Ebp, Ech1, Ect2, Edn3, Eef1e1, Efnb2, Eid1, Eif1b, Eif2ak1, Eif2b1, Eif2b3,
Eif2s1, Eif3d, Eif3k, Eif5, Eif6, Elavl4, Elmo1, Elmo2, Elovl2, Elovl4, Enc1, Eno2, Enoph1, Ensa, Entpd3, Eny2, Epcam, Epha4, Epha7, Ephb2, Eps15, Ergic2, Esd, Etfa, Ets2,
Exoc1, F8, Fabp3, Fabp7, Faim2, Fam162a, Fam216a, Fam32a, Fars2, Fbxl2, Fbxo21, Fbxo3, Fbxw7, Fcer1g, Fech, Fermt2, Fgf13, Fgfr3, Fhit, Fhl1, Fibp, Fkbp1b, Fkbp3, Flrt2, Fn1,
Foxg1, Fsd1, Fuca1, Fxyd6, Fxyd7, G3bp2, Gaa, Gabbr1, Gabbr2, Gabra2, Gabrb3, Gad1, Gad2, Gadd45gip1, Galc, Gap43, Gapdhrt2, Gask1b, Gch1, Get1, Get3, Ggcx, Ghitm, Glo1, Glod4,
Glrb, Glrx, Gls, Glt8d1, Glud1, Glul, Gmpr2, Gna14, Gnal, Gnao1, Gnas, Gnb1, Gng3, Golga2, Golt1b, Gorasp2, Got1, Got2, Gpaa1, Gpc5, Gpm6a, Gpr22, Gria1, Gria2, Gria3,
Grin2a, Grpel1, Gspt2, Gstm2, Gsto1, Gtf2a2, Gucy1b1, Guk1, H2az2, Hadh, Hccs, Hdgfl3, Herc1, Herc2, Hexb, Hey1, Higd1a, Hint1, Hltf, Hmg20a, Hnrnpc, Hnrnpd, Hnrnpdl, Hnrnpk, Hnrnpr,
Hnrnpul2, Hopx, Hpca, Hpcal4, Hs3st2, Hsd17b12, Hsf2, Hsp90aa1, Hsp90ab1, Hspa13, Hspa14, Hspa4l, Hspa5, Hspa8, Hspa9, Hspd1, Hspe1-rs1, Hsph1, Htr2a, Htra2, Hyou1, Idh3b, Ids, Ifit1bl1, Ifngr2,
Ifrd1, Ift25, Igf1, Ilf3, Imp4, Ina, Ipo5, Ipo7, Iscu, Itgb1bp1, Itm2b, Itpka, Itpr1, Itsn2, Jak2, Jph3, Kalrn, Katnb1, Kcnab1, Kcnab2, Kcnd2, Kcnf1, Kcnip1, Kcnj3, Kcnk1,
Kcnn2, Kcnq2, Kdelr2, Khdrbs1, Kidins220, Kif1b, Kif2a, Kif3c, Kif5c, Kifap3, Kifbp, Kit, Kl, Klc1, Kpna2, Kpna3, Kpnb1, L1cam, Lamtor2, Lamtor3, Lamtor5, Lancl1, Laptm4b, Large1, Ldb2,
Ldha, Ldoc1, Letmd1, Lgals8, Lhx2, Lmo4, Lrp12, Lrp1b, Lrp8, Lrpprc, Lrrc8b, Lrrn3, Lsm3, Lsm4, Lsm5, Ltn1, Lxn, Lzts1, Macroh2a1, Maged1, Magel2, Maoa, Map1a, Map2k1, Map2k4,
Map4k3, Mapk1, Mapk10, Mapk14, Mapk8ip1, Mapk9, Mapre3, Mars1, Matk, Matr3, Mccc1, Mccc2, Mcm4, Mcts1, Mdh1, Mdh2, Me1, Me3, Mecr, Med17, Med6, Mef2a, Mef2c, Meg3, Memo1,
Met, Metap1, Mettl5, Mff, Mfn1, Mfsd2b, Mga, Mgll, Mgst3, Micu1, Mir3064, Mkks, Mlf2, Mllt11, Mmd, Moap1, Mob4, Mocs2, Moxd1, Mpp1, Mpped1, Mpv17, Mrpl13, Mrpl15, Mrpl16,
Mrpl18, Mrpl19, Mrpl20, Mrpl22, Mrpl3, Mrpl57, Mrps10, Mrps15, Mrps28, Msh2, Mtch2, Mterf3, Mtf2, Mthfd1, Mtmr1, Mtmr4, Mtmr9, Mtx2, Myl12b, Myt1l, Naa35, Nae1, Nap1l2, Ncan, Ncbp2,
Ndel1, Ndfip1, Ndrg4, Ndufa10, Ndufa2, Ndufa3, Ndufa5, Ndufa7, Ndufa8, Ndufab1, Ndufb1, Ndufb11b, Ndufb2, Ndufb3, Ndufb4, Ndufb5, Ndufb8, Ndufc2, Ndufs2, Ndufs3, Ndufs4, Ndufv2, Necap1, Nedd8, Nefh,
Nefl, Nefm, Nell1, Nell2, Neto2, Neurod1, Neurod6, Nf2, Nfu1, Nfyc, Nif3l1, Nipsnap1, Nipsnap2, Nit2, Nme1, Nme2, Nmnat2, Nnat, Nnt, Nolc1, Nos1ap, Npas2, Npepps, Nptn, Npy,
Nqo1, Nr2c1, Nrep, Nrgn, Nrip1, Nrn1, Nrsn2, Nrxn1, Nsfl1c, Nt5e, Nudt10, Nufip1, Numb, Nup153, Oat, Oaz2, Oga, Ogt, Olfm1, Omg, Opa1, Orc3, Orc5, Osbpl10, Oxct1,
Oxr1, P4ha1, P4htm, Pafah1b1, Paip1, Pak3, Pak6, Pam, Pank4, Panx1, Papss1, Parp1, Pcca, Pccb, Pcdh11x, Pcdh7, Pcdha1, Pcdha10, Pcdha11, Pcdha2, Pcdha3, Pcdha4b, Pcdha5, Pcdha6, Pcdha7,
Pcdha8, Pcdha9, Pcdhac1, Pcdhac2, Pclo, Pcmt1, Pcna, Pcnt, Pcp4, Pcsk1, Pcsk2, Pdcd2, Pdcd5, Pde2a, Pde4b, Pde4d, Pde4dip, Pdha1, Pdha2, Pdhb, Pdhx, Pdia6, Pds5b, Peg10, Peg3,
Penk, Pex1, Pex11b, Pex19, Pex3, Pex7, Pfdn1, Pfdn2, Pfdn4, Pfkm, Pfn2, Pgam1, Pgk1, Pgm1, Pgrmc1, Pgs1, Phtf1, Pi4ka, Pias1, Pigk, Pigp, Pik3r4, Pink1, Pip5k1b, Pip5k1c,
Pitpna, Pitpnb, Pitrm1, Pja1, Pknox2, Plcb1, Plcl2, Plk2, Pmpcb, Pnma2, Pnn, Polr2b, Polr2g, Polr2j, Polr2k, Pon2, Pop7, Ppa1, Ppia, Ppid, Ppp1r11, Ppp1r12a, Ppp1r2, Ppp1r7, Ppp2ca,
Ppp2r2b, Ppp2r5c, Ppp2r5e, Ppp3ca, Ppp3cb, Ppp3r1, Ppt1, Praf2, Prdx2, Prdx3, Prdx4, Prep, Prepl, Prkar1a, Prkar1b, Prkar2b, Prkcb, Prkci, Prkcz, Prmt1, Prpf19, Prps1, Psat1, Psd3, Psma1,
Psma5, Psma7, Psmb2, Psmb3, Psmb4, Psmb5, Psmb6, Psmc2, Psmc6, Psmd1, Psmd10, Psmd11, Psmd12, Psmd14, Psmd6, Psme3, Psmg1, Psmg2, Pspc1, Ptdss1, Pten, Ptger4, Ptges2, Ptges3, Pth2r,
Ptk2b, Ptn, Ptpre, Ptprn, Ptprn2, Ptprr, Ptprt, Ptrh2, Pts, Ptx3, Pum2, Qpct, R3hdm1, Rab11a, Rab2a, Rab3a, Rab6a, Rabepk, Rad23b, Rad51c, Ralb, Ranbp2, Ranbp9, Rap1gds1, Rapgef4,
Rapgefl1, Rasa4, Rasal1, Rb1cc1, Rbbp4, Rbbp7, Rbmx, Rbmxl1, Rbx1, Rcan2, Rchy1, Rcn2, Rcor1, Rdh11, Recql, Reep2, Reep5, Rfc5, Rfx5, Rgs14, Rgs2, Rgs20, Rgs4, Rgs7, Rheb,
Rida, Rims2, Ripor2, Rit2, Rnf11, Rnf14, Rnf38, Rnf5, Rnf6, Rnmt, Robo1, Rock2, Rpe, Rpl14, Rpl15, Rpl31, Rpl35a, Rpl38, Rpl6, Rpn2, Rpp30, Rprm, Rps21, Rps26, Rraga,
Rsu1, Rtl8a, Rtn1, Rtn2, Rtn3, Rtn4, Rundc3a, Runx1t1, Rusc1, Rxylt1, S1pr1, Sacs, Samm50, Sap18, Sat1, Sc5d, Scamp1, Scaper, Sccpdh, Scfd1, Scg3, Scg5, Schip1, Scn1a, Scn2a,
Scn3a, Scn3b, Scp2, Scrg1, Sdha, Sdhb, Sdhd, Sec13, Sec23b, Sec23ip, Sec31a, Sec61a2, Selenof, Selenot, Sem1, Septin6, Serbp1, Sergef, Serinc3, Serpini1, Sez6l, Sfpq, Sh3bgrl, Sh3glb2, Sh3yl1,
Shank2, Shc3, Sirt3, Skap2, Slc12a5, Slc1a1, Slc1a4, Slc25a11, Slc25a12, Slc25a14, Slc25a3, Slc25a32, Slc25a5, Slc30a9, Slc35a1, Slc35b1, Slc4a3, Slc6a1, Slc9a6, Slco1c1, Slit2, Smap1, Smarca2, Smyd2, Snap25,
Snapc5, Snca, Sncg, Snn, Snord61, Snrk, Snrnp27, Snrpa1, Snrpd2, Snrpn, Sntg1, Snu13, Snurf, Snx10, Snx3, Snx4, Socs2, Son, Sorbs2, Sorcs3, Spcs1, Spg21, Spint2, Srd5a1, Srp19,
Srp72, Srpk2, Srsf2, Srsf3, Srsf5, Ssb, Ssbp1, Ssr1, Sst, St6galnac5, Stam, Stambp, Stat1, Stk24, Stmn2, Stmn3, Stoml1, Stx1a, Stxbp1, Stxbp5l, Sub1, Sucla2, Sult4a1, Sumo1, Sumo2,
Sumo3, Supt7l, Sv2a, Sv2b, Syn1, Syn2, Syncrip, Syngr1, Syngr3, Synj1, Syt1, Syt5, Tac1, Tacc2, Taco1, Taf9, Tagln3, Tarbp1, Tasp1, Tbca, Tbk1, Tbpl1, Tceal1, Tcerg1, Tdp2,
Tenm1, Terf2ip, Tfdp1, Tfrc, Thoc5, Thy1, Thyn1, Tigar, Timm17a, Timm23, Tle5, Tlk1, Tm2d1, Tm2d3, Tm6sf1, Tmbim6, Tmed2, Tmeff1, Tmem126b, Tmem147, Tmem14a, Tmem208, Tmem50a, Tmod1, Tmsb10,
Tnfrsf21, Tomm20, Top1, Tor1a, Tox, Tox3, Tpbg, Tpd52l1, Tpgs2, Tpi1, Trib1, Trim32, Trim36, Trim37, Trmt11, Tro, Trpc1, Trrap, Tsg101, Tsnax, Tspan13, Tspan3, Tspan7, Tspoap1, Tspyl1,
Ttc1, Ttc3, Tubb2a, Tubb2b, Tubb3, Tubb4b, Tubg2, Tufm, Txndc9, Uap1, Uba3, Ubb, Ubc, Ube2a, Ube2b, Ube2d3, Ube2e3, Ube2g1, Ube2m, Ube2n, Ube2v2, Ubl3, Ubl5, Ubp1, Ubxn4,
Uchl1, Uchl3, Uggt2, Ugp2, Ulk2, Uqcc1, Uqcr10, Uqcr11, Uqcrc1, Uqcrc2, Uqcrh, Uqcrq, Uros, Use1, Uso1, Usp10, Usp14, Usp15, Usp25, Usp32, Usp33, Usp9x, Usp9y, Utp18, Utp25,
Uxs1, Vamp1, Vamp2, Vamp7, Vbp1, Vcp, Vdac1, Vdac3, Vegfa, Vip, Vldlr, Vmp1, Vps33b, Vps41, Vsnl1, Vwf, Wasf1, Washc3, Wbp11, Wbp4, Wdhd1, Wdr12, Wdr7, Wfdc1, Wif1,
Xk, Xpo7, Yipf3, Yme1l1, Ypel5, Ywhab, Ywhah, Ywhaz, Zc3h15, Zfr, Zmat3, Zmym4, Znhit3, Zrsr2-ps1, Zw10

Set: Alzheimer Disease Down-Regulated Genes In CA1 Area Of Hippocampus Blalock PMID14769913
Study: PMID:14769913
